CPC012 MCF7 24H-BRD-K68588778-10.0
Homo sapiens, Enrichr library LINCS L1000 Chem Pert

Set type: genes differentially expressed after treatment with a drug or compound
Resource: https://clue.io/

Up-regulated or higher (62):
VIPAS39 DSP BAZ2A CHCHD7 ITSN1 CD3G ATP2A3 ATXN7L1 ARAP2 ZWILCH KLC2 ATP11B CLEC1B AURKA ESYT1 ATP6V0E1 PKIG IDH2 HEXA CD80 ULK2 ARHGAP19 CMAS ETV2 COX7B
ALDOA NET1 OGFRL1 FBXO11 ARID1A DTNA CEP76 ZWINT PNP USP14 IFNA2 GUCY1B2 ALDH9A1 CLDN18 P4HA2 EI24 NPY ELK4 ZXDC DNAH3 ZXDB CDC42EP1 HIC2 CACNA1G B4GALT4
IFI44L FKBP1A DYNC1LI2 CYP2A7P1 ARHGAP22 BMP7 MCOLN1 ALDOC MEST CGA HAVCR1 AKAP13

Down-regulated or lower (74):
- ADAM5 (ADAM metallopeptidase domain 5 (pseudogene))
- ARIH1 (ariadne RBR E3 ubiquitin protein ligase 1)
- RAB31 (RAB31, member RAS oncogene family)
- RFC2 (replication factor C subunit 2)
- NUSAP1 (nucleolar and spindle associated protein 1)
- RPL39L (ribosomal protein L39 like)
- CES3 (carboxylesterase 3)
- ATP6V1D (ATPase H+ transporting V1 subunit D)
- CYP51A1 (cytochrome P450 family 51 subfamily A member 1)
- CREBL2 (cAMP responsive element binding protein like 2)
- CENPA (centromere protein A)
- GPATCH3 (G-patch domain containing 3)
- GFI1B (growth factor independent 1B transcriptional repressor)
- CD84 (CD84 molecule)
- CENPS (centromere protein S)
- ESRRA (estrogen related receptor alpha)
- LSR (lipolysis stimulated lipoprotein receptor)
- APAF1 (apoptotic peptidase activating factor 1)
- SATB1 (SATB homeobox 1)
- CNTLN (centlein)
- PLEKHH3 (pleckstrin homology, MyTH4 and FERM domain containing H3)
- EPOR (erythropoietin receptor)
- TIMM17B (translocase of inner mitochondrial membrane 17B)
- CNIH1 (cornichon family member 1)
- CD47 (CD47 molecule)
- ITGB3BP (integrin subunit beta 3 binding protein)
- DEGS1 (delta 4-desaturase, sphingolipid 1)
- JMJD6 (jumonji domain containing 6, arginine demethylase and lysine hydroxylase)
- DLX4 (distal-less homeobox 4)
- IKBKB (inhibitor of nuclear factor kappa B kinase subunit beta)
- ASB1 (ankyrin repeat and SOCS box containing 1)
- CAV1 (caveolin 1)
- CIITA (class II major histocompatibility complex transactivator)
- ASGR2 (asialoglycoprotein receptor 2)
- CLCA2 (chloride channel accessory 2)
- COL5A1 (collagen type V alpha 1 chain)
- DAXX (death domain associated protein)
- CD86 (CD86 molecule)
- ANKRD36BP2 (ankyrin repeat domain 36B pseudogene 2)
- CDK2 (cyclin dependent kinase 2)
- TEDC2 (tubulin epsilon and delta complex 2)
- RNMT (RNA guanine-7 methyltransferase)
- CCDC81 (coiled-coil domain containing 81)
- SLC19A4P (solute carrier family 19 member 4, pseudogene)
- ADSS2 (adenylosuccinate synthase 2)
- TFDP1 (transcription factor Dp-1)
- COASY (Coenzyme A synthase)
- DNAJC9 (DnaJ heat shock protein family (Hsp40) member C9)
- CLDN15 (claudin 15)
- MYL9 (myosin light chain 9)
- GUCY1A2 (guanylate cyclase 1 soluble subunit alpha 2)
- CEP97 (centrosomal protein 97)
- CRK (CRK proto-oncogene, adaptor protein)
- FXYD3 (FXYD domain containing ion transport regulator 3)
- FRAT2 (FRAT regulator of Wnt signaling pathway 2)
- ACSBG1 (acyl-CoA synthetase bubblegum family member 1)
- SLC14A2 (solute carrier family 14 member 2)
- TMEM258 (transmembrane protein 258)
- ANKRA2 (ankyrin repeat family A member 2)
- PDLIM1 (PDZ and LIM domain 1)
- ADAMTS9 (ADAM metallopeptidase with thrombospondin type 1 motif 9)
- STAT5B (signal transducer and activator of transcription 5B)
- CDH18 (cadherin 18)
- BTN3A1 (butyrophilin subfamily 3 member A1)
- DUSP3 (dual specificity phosphatase 3)
- KXD1 (KxDL motif containing 1)
- BMP10 (bone morphogenetic protein 10)
- ADAR (adenosine deaminase RNA specific)
- ACTB (actin beta)
- EGFR (epidermal growth factor receptor)
- ADRB2 (adrenoceptor beta 2)
- DRAM1 (DNA damage regulated autophagy modulator 1)
- BCL6 (BCL6 transcription repressor)
- BRCA2 (BRCA2 DNA repair associated)
